Gene set: A_CA_04_2009_7dayMOI-10^4_None_GSE37569
Species: Homo sapiens
Database: Harmonizome dataset GEO Signatures of Differentially Expressed Genes for Viral Infections
Study: GSE37569
Link: http://www.ncbi.nlm.nih.gov/geo/query/acc.cgi?acc=GSE37569
Set type: virus perturbation
Association: gene-virus associations by differential expression of gene following viral infection
Measurement: gene expression by microarray

Increased expression (300):
NCOA3, PSME2, CD80, EREG, GPR31, VCPIP1, CNGB3, CHD9, E2F7, UBE2QL1, NFAM1, MSH6, PSME3IP1, BAHD1, SMC1B, ATP6V1D, SERPINI2, CXCL16, CASP4, SLAMF7, CCDC182, ZNF513, DPM2, CENPO, MRPL55,
CALHM6, SEMA7A, THUMPD3, CEP192, TMEM145, CUL7, COL1A2, CYB5R4, NAGLU, GLIPR1, SPATA19, NOSIP, CDK5RAP2, PTGER4, KCNS2, EVI2B, GNS, GPATCH3, ZDHHC16, VIPAS39, CRYBB1, MMP25, CGAS, CKAP4, SIK3,
PPP2R5E, LACC1, MTMR4, DCLRE1C, SLC29A3, SCYL2, RNF157, SLC24A1, SLC25A40, FCGR1A, DSC3, CFB, EXOSC6, TRIM6, SUSD3, CAPN12, PPM1H, C6orf120, OR5AK2, OAS3, PRR3, GPR141, TLNRD1, TNFRSF4, CALB1,
ZFAND3, FAM110C, DDX27, TEX12, ZFP3, ATG12, PSMD4, CSTB, SLAMF6, CTSC, C2, WDR41, EVI2A, LGALS3BP, SPOCK1, LAX1, FUCA1, SPRR1A, MST1R, DNAJC16, SBNO2, KDM4D, PIM2, SCO1, NKX3-1,
CDC40, ALG8, ITGAV, LRP1, PHETA2, CERK, FGF23, SAMSN1, SEPTIN6, MREG, MS4A6A, ZIC5, TBC1D9, MAGEB1, ASB13, KIF17, DCK, LOC81691, ABTB2, TRIM14, SULT4A1, ETV2, IFI16, DUSP13B, LMAN1,
TDO2, NKX2-6, MCM9, PDCD5, XCL1, FGF6, NEK6, STX11, MRPL52, FGF22, GTPBP4, GPANK1, VPS18, MRPL43, MAST2, VMP1, IZUMO1R, GRM4, OTULINL, SCPEP1, EFHD2, PCDH15, MTHFD2, TNFRSF9, SYNPR,
SPEG, AFG2B, PRSS42P, REXO4, NPLOC4, ST3GAL1, OAS1, HCK, RAB8A, PIK3C2A, AARSD1, OR4K5, HPSE, ALDH1L2, MUC2, TRIM21, BID, OR8U3, GFER, CCNYL1, HINT3, IFIT1B, GPR174, MIF4GD, HAND1,
POU4F2, UGT2A1, HMBS, CREB5, NUP62, NUS1, ESF1, MRPL32, PTPRN2, PPT1, RNF17, MAP3K14, SLC17A6, PTK2B, TMEM126B, APBB1IP, DDIT3, CPZ, RANBP10, ACOT1, SLC38A7, MGAT4A, LOC728637, GRAMD2B, PLCL2,
CTSB, LRRC25, SGCB, CD4, PLA2G4E, IKZF1, SIGLEC1, CDH6, ADGRG4, ATAD2, RXFP3, ELAVL3, DHX34, ECE2, VAV1, PIN1, SLC39A14, SPATS2L, IL21R, SLITRK5, THUMPD1, PAM16, XAF1, CKLF, SCG2,
FGF9, ASCC3, UTP3, TMEM106A, IP6K1, HMX3, GNGT2, PSAPL1, TPD52, FGL2, LEPROTL1, ADAMTS2, MAPK7, ARL14EP, REN, LACTB, CACUL1, DENND1B, WDFY1, SLC39A11, NMNAT1, SNX5, CAVIN3, SNX10, COL1A1,
HOXA13, PLAC8, DDX3Y, DSC1, NOL10, GRID2IP, PLAT, TNIP1, EMC2, MYF5, GIPR, HAO1, C10orf120, LDOC1, ABCA12, GCNT1, ENTHD1, NOA1, CYP1B1, NEU1, RHOD, LMNB2, CNPY3, SLC10A1, SLAMF8,
EIF3C, TTC9C, IL13RA2, SLC25A43, TEX10, CASR, SAA1, SLC9A8, HDAC6, CLN3, EIF3D, ANKRD7, RABEPK, DGKI, TAF12, SNAP29, ZC3H12D, COMMD7, ARL13A, TOR3A, MRPS22, TRIM69, NMT1, FCRL5, VPS35L

Decreased expression (300):
SVIL, FNIP1, ARHGAP12, WDR35, RAMAC, BKGD, GPD2, SPATA17, LMBR1, RPGR, DNAI7, ISCA1, KIAA1328, SRMS, KCNA1, ECE1, CLPX, KIAA1549, NDRG2, HOXA2, VPS28, WNT10B, EML1, NDUFA13, PDZRN4,
RAB5A, IFT70B, PTBP2, EPPIN-WFDC6, SETD1A, RANBP3L, CRHBP, MANEA, LRBA, LRRN3, SLC23A1, PLS3, CLCN3, MAP3K4, SGTB, ALDH4A1, MAF1, IGFBP6, TNXB, SBF2, ZBTB10, TPCN1, IPMK, NCALD, NUDT7,
CFAP299, SPOCK3, TBATA, CNTN1, CCDC27, FCHO2, PROSER1, SPPL3, FRAT1, C14orf93, ABHD14B, ENKUR, MIB1, B3GNT4, REM1, TIMP2, GAPVD1, PRRC2B, KRABD3, ECM2, ZNF764, CFAP57, ZNF12, ASZ1, SH2D4B,
WDSUB1, AGTR2, RWDD3, SETD7, GLB1L3, PHETA1, SALL3, SGPP1, SDS, RO60, STMN2, THRB, CTSF, SLC25A42, GID4, PIK3R3, ABHD18, WDR13, ST8SIA2, MMUT, ECPAS, PCDHGA1, CHRNA3, NSDHL, TMEM121B,
TXLNG, SNTN, PRKN, JUND, PRTG, RASSF6, TMEM38A, TMCC3, GHR, MORC4, GORASP1, PDSS2, SEC22C, ZFP28, FGF12, LRRC52, PLEKHA5, CHAT, IRS1, NOVA1, EPB41L4A, CNPY1, ATPAF1, TLN2, PPP2R3A,
SYT1, IFT46, DNAJC12, PITX2, FXYD7, FAM161A, PDHB, SPATA16, VPS33B, AMY2B, RNF146, PLA2R1, PDK2, DCC, KLHL7, C1QTNF12, GLB1L2, BAIAP2L1, NIF3L1, MPC1, PLCXD3, MAP3K2, TTC21B, NTF3, ZDHHC3,
ACAT2, TOP2B, ITPR1, CTCF, EVC2, C1orf115, PNMT, FSHR, LIN7A, CUL4A, DHX15, PNCK, RFC1, TWNK, CARNS1, RXRG, UNC79, SLC25A27, SAR1B, CSRP3, EPB41L4B, AGBL3, IFT70A, DEGS2, HSPA12A,
PJA2, IYD, TRDMT1, SUCLA2, CCDC66, SIRT5, COQ8A, FZD8, LTBP4, CAPZA3, CHRDL1, KIAA0586, TRPM3, SCAPER, ALB, ACSS1, LUC7L3, PPM1B, GOLIM4, HECTD1, SMO, DNAJC19, GLT8D2, DNAAF11, IMP3,
PGM2, DSTYK, GLS, STXBP4, DOCK4, PLPP6, HHATL, FTO, COL6A5, EHHADH, CETN3, NBEAL1, FBXO21, TCP11, UBR1, PLEKHB1, SEPTIN11, GRIA1, LPIN3, PCSK6, NEIL2, ZNF23, CKM, CRABP1, CTC1,
WDR93, SLC5A12, PDE11A, TERF2IP, USP34, MAGI2, PELI2, RYR2, EBPL, PELO, ZNF266, FGF10, OTX1, CCDC83, JAK1, TRAK2, CEP70, ZFP36L1, MYL9, LRRIQ1, DCXR, FYCO1, CCDC92, PRSS53, IGSF1,
BBOF1, C20orf173, BMPR1A, TREH, TMEM154, GRID1, SPAG6, GSTM1, LUC7L2, KBTBD13, SERTAD2, POU3F4, EML4, MYH7, SPICE1, PDE4C, CNRIP1, OXTR, GRIA2, CDKL2, LRRCC1, FBXO3, MASP2, CYP2F1, RBP2,
AK8, CRAT, SS18, SLC2A8, TBX1, PHF20L1, ERVFRD-1, GFRA1, TRIL, NAPG, EIF1AY, GSTM5, FBXO24, SRR, C1orf105, NDUFB2, HOXB2, CNTN3, GNE, CAMTA1, ACBD4, GMPR, ZZZ3, NBEA, CRPPA
